Organism: Homo sapiens
Source: Enrichr library LINCS L1000 Chem Pert Consensus Sigs
Set type: genes differentially expressed after treatment with a drug or compound
Resource: https://maayanlab.cloud/sigcom-lincs/#/Download

Up-regulated or higher (248):
ACOT9, ACTN1, ADD3, ADI1, ADIRF, ALDH1A3, ANXA1, APOBEC3B, APOBEC3G, APOL1, AQP3, ARPP19, ASAP2, ATP2B1, AXL, BAG2, BCL11B, BCL2L14, BIK, BIRC3, BPHL, BTG3, BTN3A1, BTN3A2, BTN3A3,
BUB1, C2CD2, CARMIL1, CASP2, CAST, CAV1, CAV2, CBX7, CCNA2, CD1E, CD9, CD96, CD99, CDHR1, CDK1, CEP55, CFAP20, CFAP298, CIAO3, CKB, CLDN8, CLDND1, CNN3, COL4A5, CPOX,
CRELD2, CRKL, CSGALNACT1, CXADR, CXCL14, CYCS, DCBLD2, DCXR, DEFB1, DGKA, DHRS11, DHRS3, DIRAS3, DKK1, DKK3, DPH2, DRC9, DUOX2, ECI2, EFCAB14, EGLN1, EHF, ERAP2, EREG, EXT2,
FABP1, FABP6, FAM111A, FAM171A1, FBXL12, FERMT1, FGFR3, FOSB, FXYD3, FYB1, GAD1, GALC, GCA, GGH, GNAL, GPA33, GPRC5A, GSTO1, HACD2, HAT1, HIGD1A, HLTF, HMGB2, HSBP1, HSD11B2,
ID1, IDE, IFI44, IGFBP2, IGFBP5, IL2RG, ITGA6, ITGB3, ITK, IVNS1ABP, JAG1, KIF14, KLRB1, KRT13, KRT20, KRT5, KRT81, LANCL1, LIG1, LMO4, LRRFIP1, LRRN3, LSG1, LSM5, LSM6,
LTBP1, LY75, MAD2L1, MAGEA3, MAGEA6, MAL, MBTPS1, MCM10, ME2, MECOM, MGAM, MSLN, MT1E, MT1F, MT1G, MT1H, MT1HL1, MT1M, MT1X, MX2, MYCL, MYLK, NAAA, NDRG2, NELL2,
NFIB, NGRN, NR3C2, NRN1, NSG2, NT5E, NTRK2, NUDT4, OAS3, ODC1, P4HA1, PADI2, PAK1, PAK2, PBK, PBLD, PCK1, PCOLCE2, PCSK5, PDE4B, PDGFC, PDSS1, PEX11A, PI3, PID1,
PIR, PKIA, PLAT, PLEKHB1, PLPP1, PLPPR1, POLR2H, PPIH, PPOX, PPP3CA, PRAME, PRTN3, PTPRF, PTPRN2, RAB11A, RARRES1, RCAN1, RCN1, RIC8B, ROBO1, RPA3, RPS26, RRS1, S100A6, SAP30,
SCML1, SELENOW, SFRP1, SLC22A4, SLC25A14, SLC26A2, SLC37A4, SMARCA2, SMS, SMYD2, SNAP25, SNRPG, SORBS2, SORD, SPARC, SPOP, SUCLG2, SYBU, SYT1, TAC1, TATDN2, TBL1XR1, TENT5A, TFCP2L1, TFDP2,
TGFA, TLR4, TMEM50B, TNFSF10, TOB1, TPPP3, TPSAB1, TPSB2, TRIB2, TSNAX, TSPAN7, TSPAN8, UBE2C, UBE2G2, UBL5, UBR7, UPK1B, VPS28, WWP2, WWTR1, XK, ZBTB16, ZNF395

Down-regulated or lower (241):
ABHD11, ACAA2, ADGRF5, ADGRG6, ADGRL2, AGPAT2, AGR2, AGT, AKR7A3, ALDH1A1, ALDH3A2, AMDHD2, AMPH, ANOS1, APBB2, APOC1, ARMCX3, ASNS, ASPN, BEX4, BGN, BHMT2, BSG, C1QA, C2CD5,
CADM1, CAPN1, CBS, CD14, CD163, CD53, CDC34, CES1, CGA, CHAC1, CHI3L1, CILP, CITED1, CKM, CLDN10, CLDN3, CLIP2, COLEC12, COXFA4L2, CRABP2, CST1, CTNND1, CTNS, CX3CL1, CX3CR1,
DCN, DDIT3, DDIT4, DLD, DNAJC12, DPP4, DUSP11, ECM1, EEF1A2, EEF2, EGFL6, EIF5, ENPP1, EPS8L2, ETFA, EXOC3, EXPH5, FADS3, FAM50A, FASN, FBN2, FGG, FLT3, FN1, FTH1,
FUT1, FZD2, G6PD, GAL, GJA1, GNAS, GNLY, GOLGA8H, GSTT1, GUSB, HBP1, HERPUD1, HMGCS1, HMOX1, HOPX, HSPA1A, HSPA6, HSPB8, HTR2B, HYOU1, IER5, IFRD1, IFRD2, IGF2R, IGFBP4,
IMPA2, INSIG1, IRAK1, IRF7, IRF8, JUND, KCNN2, KDR, KLHL41, LAMA4, LAT2, LDOC1, LGALS8, LPCAT1, LPIN1, LRRC32, LY86, MAP7, MAPT, MB, MBP, MCOLN1, MEST, METTL22, MFAP2,
MGAT4B, MLPH, MME, MMP7, MPPED2, MRPS2, MSMO1, MTMR11, MTRR, MTUS1, MUC5B, NEU1, NNMT, NOTCH2NLA, NPC1, NPIPB3, NXN, OBSL1, OLFML2A, OPN3, OXR1, P2RX4, PAEP, PAFAH1B1, PCOLCE,
PCP4, PDLIM5, PEG10, PEG3, PERP, PGGHG, PHLDA2, PLAAT3, PLD3, PLEKHM1, PLXNA3, PLXNC1, PLXND1, PMM2, PNMA2, POR, PPL, PRL, PRSS8, PTGIS, PTP4A3, PTPN13, PXDN, QPCT, RABAC1,
RARRES2, RET, RFTN1, RGS16, RNF130, RNH1, RRBP1, RTN2, SC5D, SEL1L3, SERPINF1, SFTPA2, SFTPB, SFTPC, SHB, SHMT2, SIRT3, SIX1, SLC27A6, SLC2A6, SLC34A2, SLC3A2, SLC46A3, SLC47A1, SLC7A11,
SLC7A5, SLCO4A1, SMPDL3A, SNX7, SPINK2, SPON2, SPP1, SPRY4, SQSTM1, SRPK3, STC2, STUB1, STX1A, TACSTD2, TENM3, TENT4A, TFF1, TFPI, THBS2, TIMP2, TMEM176B, TNNT1, TPP1, TREM2, TRIB3,
TRIP6, TTC39A, TTN, TYROBP, UAP1L1, UPP1, VCAM1, VPS72, WASF1, WASHC5, WIPI1, XBP1, XYLT1, ZNF43, ZNF589, ZNF91

Gene list: AICA-ribonucleotide
